Organism: Rattus norvegicus
Source: Enrichr library DrugMatrix
Set type: genes differentially expressed in rat or human cells and tissues after a compound
Resource: https://ntp.niehs.nih.gov/drugmatrix/

Up-regulated or higher (336):
Abhd8, Acaa2, Acadl, Acadm, Acads, Acadvl, Acat1, Acox2, Acsl1, Adam10, Adi1, Adora1, Adra1b, Adra2b, Adtrp, Agpat2, Agxt2, Akr1a1, Amfr, Anapc11, Anapc2, Anp32a, Apoc1, Apoe, Arhgap8,
Arhgef19, Asic3, Tat, Atp5f1a, Atp5f1c, Atp5mc2, Atp5mc3, Avpr1a, B3gnt7, Bckdhb, Bex3, Btbd1, C3, C8b, Calm2, Capn15, Cavin3, Ccng1, Ccr5, Cd14, Cd74, Cdc45, Cdv3l1, Cela1, Cert1,
Ces1c, Ces1e, CES5, Cfi, Chrna1, Ciao2a, Cib2, Clpp, Cmpk1, Comt, Copb2, Cope, Cops6, Cops9, Cox14, Cox7b, Crb3, Ctsh, Cyb5a, Cycs, Cyp1a2, Cyp2a2, Cyp2e1, Cyp2f4, Cyp3a18,
Cyp3a23-3a1, Cyp4f6, Dao, Dapk1, Dcxr, Dennd5a, Depp1, Dnase1l3, Dnpep, Dus1l, Dusp2, Echdc2, Eef1b2, Eef2, Eif2s1, Emc10, Enpep, Ephx2, Etfb, Ethe1, F10, Faap24, Fabp1, Fabp7, Fahd2a,
Fbp1, Fbxw5, Fcf1, Fgb, Fmc1, Foxa3, G0s2, G6pc1, Gars1, Gc, Gck, Gfra3, Ghdc, Gpha2, Grm7, Gsta2, Gstm1, Gstt3, Guk1, H2az2, Hadh, Hmga2, Hmgb1, Hmgcs1, Hmgn1,
Hp, Hsd3b7, Hspa5, Hspa8, Hspe1, Ibsp, Icam1, Id2, Insig2, Isca2, Isg20l1, Ivd, Katnbl1, Kcna2, Kctd6, Lamtor2, Ldhal1, Leng9, Lipc, Litaf, LOC302085, LOC685548, Lrp1, Ltap1, Luc7l2,
Map2k5, Mbd3, Mcee, Mgat1, Mgat3, Mgmt, Mgst1, Micos10, Mif, Mpst, Mrpl15, Mrpl30, Mrpl46, Mrps11, Mrps23, Mrps5, Mrps7, Mtarc2, Myd88, Myh9, Naxd, Naxe, Ndufa5, Ndufb10, Ndufb7,
Ndufb8, Ndufs2, Ndufv2, Nedd8, Nfe2l2, Nit1, Nptxr, Nr1h3, Nradd, Nrep, Nudt16, Oaf, Oas1k, Os9, Osgin1, Ostf1, Otc, Oxr1, P2rx2, Pabir1, Pacc1, Park7, Pbld1, Pccb, Pdia3,
Pemt, Perp, Pfdn1, Pgam1, Pgap6, Pgrmc1, Phlda3, Pitpnb, Pkd2, Pklr, Pkn3, Plac8, Pld2, Pold4, Pon1, Ppm1f, Ppp1r3c, Prdx4, Prkd3, Prpsap2, Psma4, Psma5, Psmb3, Psmc2, Psmc4,
Psmd6, Ptpa, Ptpn7, Pttg1ip, Puf60, Pxmp2, Rab11a, Rab17, Rab38, Rab5if, Rack1, Rai14, Rarres2, Rbis, Rbm25l1, Rbm8a, Rcl1, Rexo2, RGD1564906, Rhoa, Rnase4, Rnf130, Rpl10, Rpl10a, Rpl23,
Rpl29, Rpl32, Rpl39, Rpl6, Rps10, Rps11, Rps15, Rps17, Rps19, Rps20, Rpsa, Rrp7a, RT1-Da, Sap18, Sars1, Scn4a, Sdc2, Selenow, Serpina3c, Serpini2, Sf3b2, Shmt2, Sigmar1, Slc16a1, Slc17a5,
Slc22a18, Slc22a7, Slc34a2, Slc7a12, Slc7a7, Slc7a9, Smad5, Snw1, Sod1, Sod2, Sparc, Spcs3, Spon2, Sqor, St3gal6, Stard10, Sub1, Sult1c2a, Sult1e1, Tacr1, Taldo1, Tbca, Tent2, Timm13, Timm8a1,
Tm4sf4, Tm9sf2, Tmed9, Tmem183a, Tmem205, Tmem208, Tnf, Tollip, Tpt1, Tram1, Trap1, Tsc22d1, Tsku, Tst, Tusc3, Txn1, Tyrobp, Ube2f, Ube2l6, Ubqln4, Ugt2b15, Uqcc2, Uqcrh, Use1, Vmp1,
Vps33b, Vps51, Vrk3, Wfdc2, Wsb2, Xirp1, Yars1, Yipf1, Ywhah, Zfp36l1, Zfp469

Down-regulated or lower (264):
A2m Abca8a Abcb11 Abcc2 Abhd14b Abhd2 Acly Acox1 Acp2 Acsl4 Adh1c Adora3 Adprs Adss2 Agt Ahcy Akr1c14 Akr1d1 Alb Aldh3a2 Aldh6a1 Amacr Ammecr1l Ang Ankrd46
Apcs Apoa1 Apoa2 Apoa5 Asgr1 Aspg Atp2b1 Atp5mc1 Atp5mf Atp5pb Atp5po Atp6v1c1 Azgp1 Baat Bach1 Baz1b Bkgd Bri3 C17h6orf62-ps1 C1qa C1qbp C4bpa C5l1 C9 Ca3
Ccdc126 Ccs Cd302 Cdc42 Cdo1 Chdh Churc1 Cideb Cmbl Coa5 Copz1 Cox7a2l Cpb2 Cpq Cpt1a Csad Ctsc Cxcl1 Cxxc5 Cyp2c22 Cyp51 Ddc Ddx6 Desi2 Dgat2
Dhrs1 Dmgdh Ebp Ece1 Egfr Eif2s2 Eif4g2 Eif5 Emc3 Ephx1 Erlin1 Farsb Fasn Fbxl5 Fcgrt Fcna Fetub Fmo1 Fmo3 Fmo5 Ftcd Fth1 Furin Fyttd1 Galnt2
Gamt Gbe1 Gclm Gda Gdf15 Gjb1 Glul Glyatl2 Gnmt Grpel1 Gspt1 Gsta3 Hacl1 Hao2 Herpud1 HIAT1 Hikeshi Hnrnpk Hpn Hprt1 Hrg Hsd17b2 Hsd17b6 HSD3B Iah1
Il6r Il6st Inmt Irf2bpl Itih3 Itih4 Ivns1abp Jtb Kansl2 Kat2b Kdelr2 Klf9 Pnp Ldha Lman1 LOC679725 Lrp6 Lrpprc Marchf6 Mat1a Mat2b Mbl1 Mbtps1 Mdh2 Mpc1
Mpnd Mrpl18 Mrps35 Mtarc1 Mtss1 Mtus1 Mxd4 Nedd4 Nipsnap1 Nipsnap3a Nit2 Nlgn2 Nme2 Nr1i2 Nsun2 Orm1 P4hb Pah Paics Papss2 Pck1 Pecr Pfkfb1 Pgcka1 Pigr
Pip5k1c Pkp2 Plbd2 Plg Pc Ppa1 Ppif Ppp2r1b Prdx1 Proc Prodh2 Prph Psma6 Psmd3 Ptgr1 Pts Pyroxd2 Rab29 Rad23b Rbp1 Rdh16 Retreg1 Retsat RGD1309362 RGD1565157
Rida Rnf19a Rpl12 Rps3a Rps6 Rps8 Sar1b Sc5d Scp2 Sdhb Sds Selenop Sephs2 Serp1 Serpina10 Serpina3n Serpind1 Serping1 Slc25a30 Slc2a2 Slc37a4 Slc38a3 Slc38a4 Slco1a1 Slco2b1
Slpi Smim14 Smpd1 Spp2 Sptbn1 Srd5a1 Srsf5 Stac3 Stap2 Stat3 Stradb Stt3b Sult1a1 Sult2a1 Sumo3 Tars1 Tfam Tgoln2 Thada Timm10 Tmbim6 Tmed7 Tmem176a Tmem256 Tmub1
Tnfsf12 Tspan12 Ttn Ube2b Ubl3 Upb1 Urah Uso1 Usp2 Vdac3 Vegfa Wbp1l Wbp2 Xylb

Set: Indomethacin-4.5 mg/kg in Water-Rat-Liver-0.25d
